BRD-K15499806
Homo sapiens, Harmonizome dataset LINCS L1000 CMAP Chemical Perturbation Consensus Signatures

Set type: small molecule perturbation
Association: gene-small molecule associations by differential expression of gene following small molecule perturbation
Measurement: gene expression by L1000 assay

Increased expression (218):
TWF2 RFC2 TAPBPL SECTM1 ZNF91 SLC25A13 CAPN2 G6PC2 TSC22D1 EVA1B COPS6 HES1 STYXL1 LMAN1L COLGALT2 PLA2G7 TBL1X NR2F1 DENND5B CCDC85B TMC6 TMEM186 FKBP2 IGF2BP1 S100A6
METRN PARN AXL TMEM121 RAB36 TSR3 HEMK1 SOX9 POLR1E PACSIN3 AARSD1 EGFL7 ZKSCAN1 BARX1 CLCN4 LOXL2 RAI14 CACNA1A PDE1B FOSL1 CLIC1 MAGEF1 DIO3 ABCG2 FZD2
GPRC5B LIPC UNKL KIF3B LRRC17 LTBR SLC52A2 NME6 MAP7D1 C6orf47 ETV4 CNP RIPOR1 SEPTIN9 CDCP1 LGR5 SFMBT1 FOXF1 ARHGAP21 ROM1 RSL1D1 IFT140 RCC1L AQP3 EFCAB6
ECI1 PHLDA1 LRRC23 DOHH DTNB LIPF PMP22 ANKRD11 FADD NDUFAF3 HK1 ZNF768 PLSCR3 VPS35 GMPS EIPR1 TLE5 PLPP2 BRS3 DRAP1 CYB561D2 PPP1R9A CST4 HAAO PDE6B
ABHD14A CHST11 MMP20 ADGRE5 OSBPL10 DCTD PDIA2 CSTPP1 CD63 TOR4A C11orf68 LRP2BP TBL3 COL6A2 STAMBP CTDNEP1 PLEKHB1 HOXC11 NAGLU DVL1 LITAF ACVR2B-AS1 CKAP4 PYCR3 REXO4
ELK3 HOXC5 ACTR3B SIL1 LDLRAD4 HYAL2 SLC9A5 PDE4D TBX2 GAST UNC5B DNPH1 CAVIN1 TRPV6 BMS1 LIMCH1 NKIRAS2 PTCD1 CCN6 TSPOAP1 GPR162 KBTBD11 NRIP2 PPP1R11 PLEKHA5
CFAP45 DCLK2 FSTL1 VPS35L KRT7 ZAP70 MICAL2 TRIM16 SORD ENAH ITGAX DPAGT1 NAA80 KLF2 NRXN1 KNOP1 ERAP2 TMEM132A LALBA LYZ RFPL3 FANCG ARHGAP25 FLNC ATP1A2
TK1 CORO2B SDF2L1 PHC2 MPI PIGQ TMC7 ROCK2 RFPL2 TNFRSF1A ARPC1B NBL1 CLDN4 DUSP4 VPS11 PTPN18 CDH4 OGFOD2 CHRNB1 CERS6 SRBD1 CTDSP1 ORAI3 ITGA8 MAK
FSTL4 FAM114A1 FCGR3B TPBG PFKP ADM2 ING4 DDX42 PPARG NFATC1 H1-10 MRPS2 MZT2A ABHD11 SALL1 TBC1D22A COL9A2 FARP1

Decreased expression (201):
PEPD RBM25 GMNN FMR1 SAR1B KPNA2 PDCD10 SPTSSA PTPN21 IFNGR1 RCN2 MBIP ELOC CLINT1 SLC30A5 TMEM168 MOB4 TM2D3 ATXN3 CNIH4 MAB21L2 ATP6V1A PLEKHF2 FBXO9 FNTB
RWDD1 PHKG2 DEFB1 CCDC6 ARMC9 ZNF443 KLHL12 PIGN ELAVL1 GAPVD1 BIRC5 HPSE NFYB CDKN3 MAPK1IP1L TMEM70 RNF138 SUSD6 MTERF4 SLC25A46 SLC39A9 ATP6V1H ENY2 PREP FAM193B
PEX11B HACD2 CEPT1 PPA1 ASPM DAZL DDX39A CUL3 DCAF4 PNN HLTF CNOT6 NUDT21 CSTF3 NDC1 ZNF550 TWSG1 CDK1 AZIN1 SCP2 RAB2A TSPAN6 KATNA1 NAPG UBE2V2
NHS BPNT2 DICER1 CCNL2 SSR1 BCAS2 HELZ ACTR10 CGRRF1 MARK3 CSNK1G3 LYPLA1 ZNF354A WDR91 ZNF211 PSMC4 EFEMP1 ANKRA2 PPP6C TMEM242 SLC7A6 TMEM59 SNRPG EAPP OTUD3
HOXD10 SMNDC1 CLK4 CKAP2 PLPPR4 VCPKMT GCH1 ANKRD12 CRLF3 PRP4K GSTA4 TIMM17A SKP1 TRAM1 FASTKD3 RAD54B GGH CITED2 NRAS MOAP1 PREPL HPRT1 PSMA5 CNIH1 XPO1
ZFYVE21 ZNF460 CGGBP1 PLAG1 ZNF23 RALGAPA1 RMC1 TTK PDPN MREG ZCCHC10 ZC3H14 INPP5B GCDH GNAI3 HSPA2 PSMG1 LGR4 THAP1 PRL FAM30A GTF2E1 B3GNT2 PALS1 PSMA3
MYCN PROSER1 SF3B1 RCHY1 VBP1 PASK ITGB8 CPNE3 ZBTB1 CD46 PSMC6 RNF139 EPS15 POMT1 GOLGA5 PANK3 CTTN PINLYP WRN ZNF177 RORA AREL1 SGPP1 SDC2 GSTM3
SLC9A6 VGLL3 RIDA BICRA PRCC PIGH CLDN1 PRKAA1 ATG16L1 ENTPD6 USP33 RPL17 PJA2 MRPL18 SS18L1 CRYZ RAB14 IL22RA1 TACR3 UIMC1 ACSL4 GOLT1B WDR41 NEK7 MRFAP1L1
WDR47
